Gene list: GSE158834 11 V 3 PALMITIC ACID HUMAN
Species: Homo sapiens
Database: Enrichr library RummaGEO DrugPerturbations 2025
Study: GSE158834
Set type: genes differentially expressed after treatment with a drug or compound
Resource: https://rummageo.com/

Up-regulated or higher (1029):
AAMP, ABAT, ABCC10, ABCF2, ABHD14A, ABT1, ACAA2, ACADSB, ACLY, ACO1, ACOT7, ACTL6A, ACTL8, ACTR1A, ACTR3, ACTR5, ADGRE5, ADH5, ADI1, ADISSP, ADSS2, AFMID, AGL, AGPAT1, AGTRAP,
AIF1L, AIFM1, AK1, AKAP1, AKR1B1, AKT1S1, AKT2, ALG1, ALYREF, AMN1, ANAPC15, ANAPC2, ANLN, ANP32A, ANXA11, AP1M1, AP2S1, APRT, ARAF, ARHGAP18, ARHGAP19, ARHGDIA, ARHGEF16, ARID3A, ARMC6,
ARPC5, ASPM, ATAD3B, ATG16L1, ATG9A, ATP5F1A, ATP5F1C, ATP5IF1, ATP5ME, ATP5MK, ATP5PF, ATP5PO, ATP6V0C, ATP6V0D1, ATP6V1A, ATP6V1C1, ATP6V1G1, ATP6V1H, ATXN7L2, AURKA, AURKAIP1, BAG1, BANF1, BASP1, BAX,
BCAN, BCAP31, BCCIP, BEX2, BKGD, BMF, BOLA2B, BORCS8, BPGM, BPNT1, BRCA1, BRCA2, BRCC3, BSG, BTN3A2, BUB1, BUB1B, C19orf12, C19orf53, C1GALT1C1, C1orf174, C9orf78, CA2, CACYBP, CAP1,
CAPRIN1, CASC3, CAV1, CBR1, CBR4, CC2D1A, CC2D1B, CC2D2A, CCAR1, CCDC124, CCDC125, CCDC138, CCDC22, CCDC69, CCDC86, CCNB1, CCNB2, CCNF, CCT3, CCT5, CCT6A, CCT8, CCZ1B, CD2BP2, CD320,
CD59, CD9, CDC123, CDC20, CDC23, CDK12, CDK5, CDKN2C, CELSR3, CENPW, CEP15, CEP55, CEP70, CFAP298, CGN, CHAF1B, CHMP1A, CHMP1B, CHMP4B, CHST12, CIAO3, CIAPIN1, CLCN6, CLN3, CLPTM1,
CLSPN, CLSTN1, CLTA, CLTC, CMTM6, CMTR1, CNDP2, CNPPD1, CNPY3, COA3, COA6, COA7, COIL, COL4A6, COLGALT1, COMMD4, COMMD5, COMMD9, COPG2, COPRS, COPS9, COQ7, COX17, COX6B1, COX6C,
CPPED1, CPSF7, CPTP, CRLF3, CSE1L, CSNK2A2, CSTB, CSTF2, CTNNB1, CTNNBIP1, CTR9, CTSA, CTSD, CTSL, CTSV, CTSZ, CTXN2, CUL2, CUL3, CUTA, CYB5A, CYB5B, D2HGDH, DBI, DCAF11,
DCAF13, DCAF6, DCAF7, DCAF8, DCPH1, DCPS, DCTPP1, DDB1, DDX18, DDX46, DDX5, DDX52, DDX56, DEDD, DEDD2, DENND4C, DEPDC7, DHCR24, DHCR7, DHFR, DHX15, DHX34, DHX38, DHX57, DHX9,
DIPK1B, DIS3, DIXDC1, DLGAP5, DNAJA1, DNAJB1, DNAJC11, DNAJC5, DNAJC8, DNAJC9, DOHH, DOK3, DOLK, DONSON, DPEP2, DPH2, DPP3, DRAP1, DSN1, DTYMK, DUS3L, DUSP22, DUSP3, DYNC1LI2, EARS2,
ECD, ECHS1, ECI2, ECT2, EDRF1, EFHD2, EFR3A, EGFL7, EGLN2, EHD1, EHD4, EIF3B, EIF3K, EIF4A3, EIF4E2, EIF4G1, EIF4G2, EIF5B, ELAVL1, ELL3, ELOA, ELOC, ENGASE, ENTR1, EPCAM,
EPHA7, EPM2AIP1, ERAP2, ERC2, ERCC6L, ERGIC1, EXOC6, EXOC7, EXOSC4, FAAP24, FAIM, FAM13B, FAM174C, FAM20B, FAM32A, FAM89B, FARSA, FASTKD5, FAT4, FBH1, FBXO28, FBXO3, FEN1, FKBP5, FKBP8,
FNIP2, FOXO4, FRAT2, FTSJ3, FUNDC2, FUS, FXN, FZD5, FZR1, GALNT10, GALR2, GAPVD1, GATD3, GBA1, GCA, GCDH, GCNT1, GDE1, GEMIN5, GEMIN6, GFM2, GGCT, GGH, GHDC, GINS2,
GINS4, GIPC1, GJB7, GK, GLE1, GLYAT, GM2A, GMNN, GNAL, GNL2, GNL3L, GNPDA1, GNS, GOLGA7B, GPAM, GPRIN1, GPRIN3, GRN, GRWD1, GSTO1, GTF2F1, GTF3C6, GUF1, GYS1, HACL2,
HARS1, HAUS1, HDAC1, HDAC11, HDDC2, HDGF, HDGFL2, HELZ2, HERC4, HERC5, HEXA, HEXIM1, HLA-C, HMGCR, HMOX2, HNRNPA3, HNRNPAB, HNRNPD, HNRNPH2, HNRNPH3, HNRNPK, HNRNPM, HNRNPUL1, HOXC9, HPS3,
HS1BP3, HSBP1, HSD17B10, HSD17B4, HSP90AA1, HSP90AB1, HSPA1A, HSPA1B, HSPA1L, HSPA2, HSPA4, HSPA8, HSPD1, HSPE1, HSPH1, HTATSF1, ICMT, IDH1, IDH3B, IFIH1, IFIT1, IGFBPL1, IGHMBP2, IMPDH1, INTS11,
INTS14, INTS8, ISOC1, ISOC2, ITGB1BP1, ITSN1, IWS1, JOSD2, JPT2, JUP, KAT2A, KBTBD4, KCTD7, KDELR2, KHSRP, KIAA0319, KIDINS220, KIF14, KIF20A, KIF23, KIF3A, KIF4A, KIFC1, KLHL21, KLHL36,
KLHL7, KNL1, KNOP1, KPNA2, KRT19, KYAT3, LAMP1, LAMTOR1, LAMTOR3, LAMTOR4, LAP3, LAPTM4A, LARP7, LAS1L, LASP1, LDLR, LGALS3BP, LGR4, LIMA1, LMBR1, LMNB1, LMTK2, LPCAT2, LRATD2, LRIG1,
LRP3, LRRC34, LRWD1, LSM3, LXN, LYN, LYRM2, MAEA, MAGI1, MALT1, MAML3, MAN2B2, MAOA, MAP1LC3A, MAP2K6, MAP3K5, MAPKAPK3, MAPRE1, MAPRE2, MARCHF8, MARCKSL1, MBD1, MCCC2, MCM4, MCM6,
MCOLN1, MDH1, MED7, METTL13, MFAP1, MFN2, MFSD1, MICOS13, MICU2, MIEN1, MKI67, MLKL, MLLT1, MLXIPL, MMADHC, MMUT, MOCS2, MON1B, MORC3, MORF4L1, MPC2, MPHOSPH8, MPP2, MPZ, MPZL2,
MRM1, MROH1, MRPL14, MRPL15, MRPL18, MRPL3, MRPL30, MRPL4, MRPL41, MRPL43, MRPS10, MRPS22, MRPS24, MRPS34, MRPS5, MRPS7, MSH2, MSL1, MSL3, MTCH1, MTCH2, MTFR1L, MTHFR, MTMR14, MTMR4,
MTO1, MTREX, MTRF1, MVK, MXD4, MYH14, NAA10, NAA15, NACC1, NAGPA, NAPSA, NAXE, NBR1, NCAPG2, NCBP1, NCLN, NDUFA8, NDUFB10, NDUFB4, NDUFB6, NDUFB7, NDUFB8, NDUFC1, NDUFS1, NDUFS6,
NELFB, NELFCD, NFATC2IP, NHEJ1, NHP2, NIPSNAP3A, NKRF, NKTR, NLE1, NLRP2B, NME1, NMT2, NOC2L, NOL10, NOL11, NOP14, NOSIP, NPPC, NPRL3, NR2F1, NRDC, NRG4, NRGN, NRP1, NSDHL,
NSF, NSUN2, NT5C3B, NTAN1, NTMT1, NUBP2, NUDT16, NUDT5, NUP155, NUP188, NUSAP1, NXT2, OAS3, OAZ1, OGFR, OPA3, ORMDL3, OSBPL11, OTUB1, P2RX5, PAF1, PAGR1, PAICS, PAK4, PARK7,
PARP14, PARP9, PBRM1, PBX1, PBXIP1, PCDH7, PCDHB11, PCDHGC3, PCGF3, PCNT, PCYOX1, PCYT2, PDCD5, PDCD6, PDCL3, PDE4DIP, PDHA1, PDHB, PDK2, PDP2, PDZD11, PEBP1, PEG10, PEPD, PET100,
PEX19, PEX2, PGM2, PHB1, PHRF1, PIAS3, PIAS4, PICALM, PIGB, PIGM, PIGN, PIGW, PINK1, PIP5K1C, PITRM1, PLEKHM1, PLIN3, PLK1, PLPPR2, PLS3, PM20D1, PMP22, PNO1, PNPT1, POLA2,
POLDIP2, POLR1B, POLR1D, POLR1G, POLR2B, POLR2C, POLR2E, POLR2K, POMP, POMT1, PON2, PPAN-P2RY11, PPARGC1B, PPID, PPIL1, PPIP5K2, PPM1G, PPP1CA, PPP1R11, PPP1R7, PPP1R9B, PPP2R1B, PPP2R5D, PPT1, PRADC1,
PRDM15, PRDX1, PRDX2, PRDX3, PRELID1, PRPF19, PRPF3, PRPS2, PRR19, PRSS12, PRXL2A, PSMA4, PSMB2, PSMC3, PSMD1, PSMD10, PSMD11, PSMD12, PSMD2, PSMD6, PSMD8, PSME1, PSME3, PSPC1, PTDSS1,
PTPRA, PTRH2, PTS, PTTG1, PTTG1IP, PUDP, PXMP4, PYDC1, QPCT, RAB11A, RAB1B, RAB33B, RAB4B, RAB5C, RAB7A, RAB8A, RABEP2, RABL6, RAI1, RAI2, RALB, RAP1GAP, RARS1, RBBP4, RBM12,
RBM14-RBM4, RBM19, RBM3, RBM42, RBM4B, RBMX, RBP7, RC3H2, RCC1L, RCC2, RELCH, REPS1, RER1, RETREG2, RGL2, RHOA, RIMOC1, RIOK1, ROCK1, RPF2, RPP30, RPP40, RPUSD1, RRAGA, RRAGC,
RRM2, RRP1B, RRP36, RRS1, RSU1, RTKN, RTL8C, RUVBL1, SACK1D, SAFB, SAFB2, SAMD9, SAYSD1, SCAMP3, SCD, SCGB1D1, SCML2, SCPEP1, SDF4, SDHB, SEC23IP, SEMA3A, SEMA3C, SEPTIN11, SERPINB1,
SERPINB9, SF3A3, SF3B1, SFXN1, SGO2, SGTA, SH3BGRL3, SH3D19, SHKBP1, SHLD2, SHQ1, SHROOM3, SIGIRR, SIM1, SIPA1, SKA1, SKAP2, SLC12A9, SLC16A2, SLC19A1, SLC25A23, SLC25A4, SLC29A1, SLC2A12, SLC31A2,
SLC35A4, SLC35B2, SLC35E2B, SLC36A1, SLC38A12, SLC39A10, SLC39A3, SLC39A6, SLC45A4, SLC46A3, SLC61A1, SLF2, SLIT2, SLTM, SLX4, SMAD2, SMARCA5, SMC3, SMG5, SMOC1, SMPDL3B, SMU1, SND1, SNRNP25, SNRPB2,
SNRPD2, SNX12, SNX2, SNX8, SOAT2, SOD1, SON, SORD, SPAG5, SPC24, SPG21, SPHK2, SPNS1, SPPL2A, SPRTN, SPTBN4, SRMS, SRRM5, SRRT, SRSF2, SRSF6, SRXN1, SSB, SSBP1, SSU72,
STAMBP, STAT1, STEAP3, STIP1, STK38, STMN1, STOM, STXBP2, STXBP4, SUMO1, SURF6, SWSAP1, SWT1, SYCP2, SYNGR2, SYNJ1, TACC3, TADA3, TAF11, TAF5, TAF6L, TALDO1, TAOK2, TARDBP, TATDN2,
TBC1D4, TCF19, TCF7L2, TCOF1, TCP1, TCTA, TDRD7, TEX10, TEX15, TEX2, TEX261, TFAP2A, TFCP2L1, TFDP1, TGFBR3, TGM1, THOC3, TIMM13, TIMM23, TIMM50, TIPE1, TIPIN, TK1, TLE5, TMBIM1,
TMEM126B, TMEM141, TMEM201, TMUB2, TNIK, TOMM40, TOMM6, TOMM70, TOP1, TOP1MT, TOP2A, TOR1B, TOX4, TPD52L1, TPGS2, TPM3, TPRG1L, TPX2, TRAPPC2L, TRAPPC8, TRIB2, TRIM25, TRIM56, TRIP13, TRMT10A,
TRMT2B, TRMU, TRO, TSLIG3A, TSPYL4, TSR3, TSSC4, TTF1, TTF2, TTK, TUBA1C, TUBB, TUBB2A, TUBB4A, TUBB4B, TUBG1, TUBGCP4, TUFM, TXNL1, TXNL4A, U2AF2, U2SURP, UBAC1, UBAP2L, UBE2E3,
UBE2G2, UBE2J2, UBE2Q1, UBE3C, UBE4B, UBFD1, UBIAD1, UBL4A, UBL7, UBXN8, UFC1, UGP2, UGT8, UMPS, UPF2, UPRT, UQCR11, UQCRB, USB1, UTP15, UTP3, VAMP3, VAT1, VBP1, VCF2,
VDAC1, VDAC3, VMA12, VPS18, VPS26A, VPS33A, VPS35, VPS72, WASHC2A, WASHC2C, WASHC5, WDR1, WDR4, WDR46, WDR48, WDR55, WDR6, WDR77, WFS1, WIPI2, WRAP73, WWP1, WWP2, XPO4, XRCC4,
XRCC5, YIF1A, YIPF1, YKT6, YWHAB, YY2, ZBTB9, ZDHHC12, ZFP91, ZFYVE19, ZIK1, ZMAT2, ZNF143, ZNF276, ZNF320, ZNF326, ZNF335, ZNF341, ZNF433, ZNF440, ZNF671, ZNF700, ZNF730, ZNF761, ZNF792,
ZNF813, ZNF83, ZNF91, ZWINT

Down-regulated or lower (1040):
AARS1, ABCA3, ABCD4, ABR, ACAD11, ACADVL, ACO2, ACTA2, ACTR1B, ADAMTS8, ADCY6, ADGRA2, ADGRG2, ADM, ADM2, ADORA2B, ADPRM, AFF2, AGAP9, AGK, AHI1, AHNAK, AIFM2, AJUBA, AK4,
AKAP10, AKNA, AKR1A1, ALDH1L2, ALDH2, ALKBH5, AMFR, ANKH, ANKRD37, ANKRD40, ANKS1B, AP1G2, APOBEC3C, ARC, ARF6, ARFGAP3, ARFGEF3, ARHGAP44, ARHGEF2, ARID1A, ARID2, ARIH1, ARL10, ARL6IP4, ARMCX2,
ARNT2, ARPIN-AP3S2, ARRB2, ARRDC3, AS3MT, ASAP1, ASNS, ASS1, ATF3, ATF4, ATF5, ATF6, ATP2A2, ATP5MC2, ATP6V0A2, ATXN10, ATXN7, AUP1, AURKB, B3GAT1, B4GALNT3, B4GALT1, B9D1, BACE1, BAG5,
BCL2L13, BCL7A, BEND6, BEST1, BHLHA15, BHLHE40, BICD1, BIN3, BMP2, BNIP3L, BOD1, BOLL, BRD1, BRSK1, BTG1, BTG2, C11orf96, C12orf57, C12orf76, C17orf75, C1QBP, C2CD5, C2orf72, CACNA1C, CALCB,
CAMKK2, CANX, CAPN2, CARD16, CARS1, CARS2, CBX5, CCAR2, CCDC163, CCDC174, CCDC25, CCNB1IP1, CCND2, CCNE2, CCPG1, CD44, CD99, CDC42BPB, CDC42EP1, CDC42SE1, CDC45, CDCA2, CDH11, CDH19, CDK16,
CDK2AP2, CDPF1, CEBPB, CEBPG, CECR2, CELSR1, CENPV, CEP112, CEP120, CEP128, CEP290, CERK, CERS1, CERS2, CERS6, CFAP73, CHAC1, CHFR, CHMP4B, CHMP7, CHODL, CHST3, CHST8, CIRBP, CKAP4,
CKS1B, CLBA1, CLDN1, CLIP1, CLIP2, CLU, CNBP, CNIH3, CNIH4, CNOT7, CNRIP1, CNTN4, CNTROB, COG2, COL2A1, COLEC11, COLEC12, COLGALT2, COPA, COPS3, COQ5, COX10, COXFA4L2, CPLANE1, CPNE7,
CPSF4, CPT1A, CRCP, CREB3L2, CREB5, CRELD2, CRKL, CRTAC1, CSF1, CSGALNACT2, CSNK1A1, CSNK1E, CSRNP1, CSRNP2, CSRP2, CTDNEP1, CTNNAL1, CXCL8, CXCR4, CYB5R1, CYBRD1, CYP2U1, DBN1, DCAF10, DCAF5,
DCLRE1A, DCP1B, DDIT3, DDIT4, DDR2, DDX24, DDX41, DDX50, DEAF1, DENND2B, DENND5A, DERL2, DERL3, DHRS4, DHX32, DHX33, DLGAP3, DLST, DMKN, DNAH17, DNAJB11, DNAJB9, DNAJC1, DNAJC3, DNAJC6,
DNAL1, DNAL4, DNPEP, DOCK5, DOK1, DPH5, DPYSL2, DRAM2, DRG2, DSCAM, DUSP12, DUSP16, DUSP4, DVL2, DYNC2H1, DYNLT2B, DYRK4, E2F3, E2F7, EBF4, ECPAS, EDA2R, EDEM1, EEF1A1, EEF1G,
EFEMP1, EGFR, EGR1, EGR3, EIF1, EIF2AK3, EIF2S3, EIF3D, EIF3L, EIF4A1, EIF4A2, EIF4B, EIF4EBP1, EIF4ENIF1, EIF5, EIF5AL1, ELAC1, ELP3, EMILIN2, EML1, EMP3, ENO2, ENO3, ENPEP, ENTPD4,
EP300, EPHA6, EPRS1, ERICH2, ERO1A, ESRP1, ETV5, EXOSC8, EXT1, EXTL3, EZH2, FAM131B, FAM149A, FAM167A, FAM216A, FAM221A, FAM86B1, FBXL7, FBXW8, FCGBP, FDFT1, FEM1B, FERMT2, FGF13, FHIP2B,
FKBP10, FKBP11, FKBP9, FKTN, FLRT2, FN1, FNDC3B, FOLH1, FOS, FOSB, FOSL2, FOXG1, FRAS1, FRS3, FUT1, FXR2, FXYD5, GAB2, GABARAPL1, GABPB1, GADD45A, GADD45B, GALNT17, GALP, GAPDH,
GARS1, GAS6, GATAD2B, GEMIN7, GFI1, GFPT1, GFRA1, GGNBP2, GID4, GKAP1, GLOD4, GLS2, GMNN, GNAZ, GNG4, GOLGA8B, GOLGB1, GOLPH3L, GPR27, GPRASP2, GPRC5A, GPS2, GRB10, GSTP1, GSTZ1,
GTF2H3, GTF2IRD1, GTPBP2, H1-0, H1-10, HASPIN, HECTD1, HERPUD1, HES4, HGSNAT, HHAT, HHIP, HID1, HILPDA, HMBOX1, HMGB2, HMGCL, HMGCLL1, HMGCS1, HMGXB4, HMOX1, HNRNPA1, HOXA6, HOXB9, HOXC11,
HOXD8, HRK, HSP90B1, HSPA5, HYOU1, ICA1, ID1, ID3, IFI16, IFRD1, IFT38, IFT46, IFT56, IMMP2L, INA, ING1, ING3, INHBE, INSC, INSM1, INTS10, INVS, IRF2BP2, IRS4, ISG20,
ITPRIPL2, JADE3, JAG1, JAM2, JMJD1C, JMY, JOSD1, JUN, KCMF1, KCNG1, KCNJ8, KCTD15, KCTD20, KCTD8, KDM4A, KDM6A, KDM6B, KDM7A, KHDRBS3, KHNYN, KIAA0753, KIF1A, KIF21A, KLF10, KLF4,
KLHDC2, KLHDC7B, KLHDC9, KLHL42, KMT2E, KRCC1, KRT8, LARGE1, LARP1B, LARP6, LETM2, LETMD1, LGALS12, LGR5, LIMCH1, LIMK2, LONRF1, LONRF2, LONRF3, LOX, LPAR3, LPL, LRIG2, LRRC49, LRRC75A,
LRRC8D, LZTR1, MAGI2, MAGT1, MAL2, MANF, MAP1B, MAP3K12, MAP7D2, MAPK12, MARK3, MARS1, MARVELD1, MCAM, MCPH1, MDM4, MDP1, MEF2A, METTL16, METTL23, MFHAS1, MGST1, MIA3, MICALL1, MIF4GD,
MIOS, MIS12, MKS1, MLH3, MLLT6, MMP16, MN1, MOAP1, MOSPD1, MOXD1, MPRIP, MRC2, MRPL10, MRPL13, MSRB3, MTA1, MTCL2, MTHFD2, MUSK, MUTYH, MYO1D, MYO1E, MYOM2, NACA, NALCN,
NAP1L1, NAT14, NBPF10, NBPF15, NCBP3, NCOA3, NCOR1, NCR3LG1, NDEL1, NDRG1, NEFL, NEFM, NEK4, NEK9, NEMF, NEURL4, NFIL3, NFKBIA, NFXL1, NHSL1, NIBAN1, NIN, NIPAL3, NLRP4, NOP53,
NOTCH1, NPIPB3, NPTXR, NR2C1, NRARP, NSUN4, NT5M, NTN1, NUCB2, NUDT18, NUP88, NVL, NXN, NXPH4, OTX2, OXCT1, P3H3, P4HA1, P4HB, P4HTM, PABPC1, PAFAH1B1, PARM1, PATZ1, PCBD2,
PCBP2, PCK2, PCLO, PCM1, PCNX2, PCP4L1, PDE10A, PDE9A, PDGFRL, PDIA4, PDIA5, PDK3, PDPK1, PELP1, PEMT, PGM1, PGM3, PHB2, PHF20, PHGDH, PITPNA, PITPNB, PITPNM2, PLAGL1, PLAT,
PLD5, PLEKHG1, PLEKHG3, PLEKHH1, PLOD2, PLPP5, PLXDC2, PLXNB2, PNMA2, POGK, POGLUT3, POLR1A, POLR1D, POLR1H, POLR3C, POLR3D, POMT2, POU6F1, PPIB, PPM1M, PPP1R12C, PPP1R13B, PPP1R15A, PPP2R2A, PPP3CC,
PPP6R1, PRIM1, PRKAB2, PRKCQ, PRKD2, PRKRA, PRNP, PRRC2C, PRRX1, PSAT1, PSD3, PSEN1, PSMD5, PSPH, PSTPIP2, PTCHD1, PTGER2, PTMS, PTPDC1, PTPN21, PTPN9, PTPRA, PTPRM, PTPRZ1, PTX3,
PXDC1, PYGL, R3HCC1, R3HDM2, RAB2B, RABEP1, RACK1, RAD52, RAD54L, RAD54L2, RALGAPA1, RAMP2, RAPGEF3, RBAK-RBAKDN, RBBP7, RBM25, RBMS2, RCN1, RCOR2, REEP4, RELN, REPS1, RFTN1, RGS16, RHNO1,
RHOB, RHOT1, RIMKLA, RIMKLB, RIN3, RIOK2, RIPK1, RIPPLY2, RNASE12, RNF113A, RNF135, RNF167, RNF187, RPAIN, RPL10A, RPL11, RPL12, RPL15, RPL22L1, RPL23, RPL26, RPL29, RPL3, RPL31, RPL32,
RPL36, RPL36A, RPL36AL, RPL37, RPL37A, RPL39, RPL4, RPL41, RPL5, RPL6, RPL7, RPL9, RPLP0, RPLP1, RPLP2, RPS12, RPS15A, RPS17, RPS18, RPS2, RPS20, RPS24, RPS25, RPS27, RPS29,
RPS3, RPS3A, RPS4X, RPS5, RPS6, RPS6KL1, RPS8, RPS9, RSL24D1, RSPH3, RSRC2, RTL5, RUNX1T1, RUSF1, RWDD2B, RXYLT1, SACK1G, SACK1H, SALL2, SAMD1, SARAF, SARS1, SAT2, SAV1, SCAF11,
SCARB2, SCARF2, SCIN, SCN4B, SCO1, SDAD1, SDC1, SDCCAG8, SDF2L1, SEC24D, SEC63, SEL1L, SEL1L3, SELENOK, SELENOS, SENP3, SENP6, SEPTIN8, SESN2, SETBP1, SETD1B, SETD5, SETD7, SFRP1, SGCD,
SGK3, SGSM2, SGSM3, SH3BGRL, SH3BGRL2, SH3PXD2A, SHC2, SHMT2, SINHCAF, SIPA1L1, SIPA1L2, SLC12A7, SLC16A14, SLC16A9, SLC1A4, SLC22A15, SLC23A1, SLC25A25, SLC25A37, SLC25A6, SLC33A1, SLC35D2, SLC38A1, SLC38A2, SLC39A14,
SLC3A2, SLC43A1, SLC47A1, SLC6A17, SLC6A8, SLC6A9, SLC7A1, SLC7A11, SLC7A5, SLCO3A1, SLFN5, SMARCD1, SMDT1, SMG6, SMOX, SNAPC1, SNAPIN, SND1, SNTB1, SNX5, SNX9, SORBS3, SORCS1, SOS2, SOX11,
SPAG7, SPATA7, SPECC1, SPECC1L, SPEF2, SPIRE1, SPON1, SRD5A3, SRGAP2B, SRP68, SRR, SSR2, SSR3, ST3GAL3, ST7L, STC1, STC2, STING1, STMN3, STOX1, STT3A, STX16, STX8, SULF1, SULT1A1,
SULT4A1, SUMF2, SUPT16H, SUSD5, SYNE3, TAB1, TACC2, TAF15, TAF1D, TBC1D15, TBC1D16, TBCK, TBL2, TCEA2, TCIM, TCTN1, TDP1, TENM4, TES, TGDS, THG1L, TIMM9, TIMP3, TK2, TLCD3A,
TLCD5, TMBIM6, TMED10, TMED8, TMEM106C, TMEM107, TMEM116, TMEM132B, TMEM231, TMEM242, TMEM254, TMEM59L, TMEM74B, TMOD2, TMSB4X, TNFRSF10A, TNFRSF10B, TNFRSF12A, TNFRSF9, TNKS, TNNC1, TOB2, TOGARAM1, TOP3A, TOX3,
TP53, TP53I13, TPT1, TRABD2B, TRAF3, TRAF4, TRAPPC6B, TRHDE, TRIB1, TRIB3, TRIM16, TRIM28, TRIM35, TRIM36, TRIM44, TRIM71, TRIM9, TRIP11, TSC22D3, TSEN15, TSHZ3, TSPO, TSPYL2, TSR1, TSTD1,
TTC17, TTC19, TTC28, TTC5, TTC7B, TTC8, TTC9, TTL, TUBE1, TUBGCP3, TULP3, TUSC3, TUT4, TVP23B, TVP23C-CDRT4, TWIST2, TXLNG, UBASH3B, UBC, UBE2M, UBE2QL1, UBTF, ULBP1, ULK2, UNC119B,
UNC13A, UNC5B, UNC5D, UPP1, USP1, USP11, USP44, USP9X, VAMP2, VAPB, VEGFA, VEZT, VIM, VPS37A, VPS53, VPS54, VSIG2, WARS1, WDR75, WNK1, WNT3, WNT9A, WRN, WSCD1, XBP1,
XPNPEP3, XPO7, XPOT, YARS1, YBX3, YWHAE, ZBED3, ZBTB21, ZBTB25, ZBTB39, ZBTB8A, ZC3H12C, ZC3H14, ZC3H6, ZCCHC12, ZCCHC8, ZDBF2, ZDHHC1, ZDHHC22, ZEB1, ZEB2, ZFAND1, ZFAND3, ZFAND5, ZFTA,
ZFX, ZFYVE9, ZKSCAN1, ZKSCAN8, ZNF12, ZNF134, ZNF140, ZNF18, ZNF181, ZNF189, ZNF19, ZNF197, ZNF22, ZNF23, ZNF232, ZNF239, ZNF26, ZNF266, ZNF268, ZNF274, ZNF280D, ZNF286A, ZNF302, ZNF354B, ZNF354C,
ZNF362, ZNF391, ZNF395, ZNF410, ZNF445, ZNF451, ZNF473, ZNF48, ZNF532, ZNF551, ZNF568, ZNF569, ZNF580, ZNF581, ZNF596, ZNF605, ZNF606, ZNF607, ZNF619, ZNF623, ZNF627, ZNF629, ZNF654, ZNF658, ZNF697,
ZNF70, ZNF711, ZNF746, ZNF768, ZNF772, ZNF777, ZNF787, ZNF839, ZNF84, ZNF853, ZNHIT6, ZSCAN12, ZSCAN21, ZSCAN26, ZXDB
